Gene list: CPC006 SW620 6H-nifedipine-10.0
Species: Homo sapiens
Database: Enrichr library LINCS L1000 Chem Pert
Set type: genes differentially expressed after treatment with a drug or compound
Resource: https://clue.io/

Up-regulated or higher (30):
- DIMT1 (DIM1 rRNA methyltransferase and ribosome maturation factor)
- IDH3A (isocitrate dehydrogenase (NAD(+)) 3 catalytic subunit alpha)
- ATP2B1 (ATPase plasma membrane Ca2+ transporting 1)
- COL4A3 (collagen type IV alpha 3 chain)
- COQ8A (coenzyme Q8A)
- CLEC4A (C-type lectin domain family 4 member A)
- IL22RA1 (interleukin 22 receptor subunit alpha 1)
- FAM149B1 (family with sequence similarity 149 member B1)
- EN2 (engrailed homeobox 2)
- DYNC2LI1 (dynein cytoplasmic 2 light intermediate chain 1)
- DBH (dopamine beta-hydroxylase)
- ASMT (acetylserotonin O-methyltransferase)
- CCNB1 (cyclin B1)
- CLEC7A (C-type lectin domain containing 7A)
- PPIB (peptidylprolyl isomerase B)
- ASMTL (acetylserotonin O-methyltransferase like)
- BCL7C (BAF chromatin remodeling complex subunit BCL7C)
- P2RY14 (purinergic receptor P2Y14)
- CHD5 (chromodomain helicase DNA binding protein 5)
- DIDO1 (death inducer-obliterator 1)
- CCND2 (cyclin D2)
- INPP4A (inositol polyphosphate-4-phosphatase type I A)
- ARHGAP35 (Rho GTPase activating protein 35)
- FAM153A (family with sequence similarity 153 member A)
- RBCK1 (RANBP2-type and C3HC4-type zinc finger containing 1)
- MFNG (MFNG O-fucosylpeptide 3-beta-N-acetylglucosaminyltransferase)
- DOCK6 (dedicator of cytokinesis 6)
- ASAP2 (ArfGAP with SH3 domain, ankyrin repeat and PH domain 2)
- ADH5 (alcohol dehydrogenase 5 (class III), chi polypeptide)
- COCH (cochlin)

Down-regulated or lower (19):
- ABHD2 (abhydrolase domain containing 2, acylglycerol lipase)
- AQP9 (aquaporin 9)
- CASP6 (caspase 6)
- CREBL2 (cAMP responsive element binding protein like 2)
- CTNNA1 (catenin alpha 1)
- CTNND1 (catenin delta 1)
- FKBP1A (FKBP prolyl isomerase 1A)
- KLHL21 (kelch like family member 21)
- NPEPL1 (aminopeptidase like 1)
- NR0B1 (nuclear receptor subfamily 0 group B member 1)
- NR0B2 (nuclear receptor subfamily 0 group B member 2)
- PKLR (pyruvate kinase L/R)
- PLEKHH3 (pleckstrin homology, MyTH4 and FERM domain containing H3)
- RB1 (RB transcriptional corepressor 1)
- REEP4 (receptor accessory protein 4)
- SERPINB13 (serpin family B member 13)
- SOD2 (superoxide dismutase 2)
- SOX11 (SRY-box transcription factor 11)
- SPINK2 (serine peptidase inhibitor Kazal type 2)
